Set: SNRK knockdown 96h HT29
Species: Homo sapiens
Database: Enrichr library L1000 Kinase and GPCR Perturbations
Set type: genes differentially expressed after knockdown, knockout, mutation or overexpression of the named gene
Resource: https://clue.io/

Up-regulated or higher (300):
KLRK1, F2RL3, GMPPA, CHPF, DLEC1, DLG3, CR1, MOB3B, LOC145678, NPY4R, FAM174B, FARS2, TBC1D29P, AGAP2, ART1, HECTD3, ADRA2B, MADD, NR5A1, PCDHB1, ZNF221, MAT1A, PFKL, C19orf73, DGCR2,
CORIN, IFNA4, L2HGDH, SEC24D, ETV3, POU6F2, SERPIND1, HAUS2, PDE1B, REXO4, LINC01565, NEUROG3, MTMR8, SSX7, MOCS1, PRCP, CCDC22, PRR3, CLTA, CD300C, BRD4, ZFHX2, CARD9, CLDN11, MEPE,
VPS50, C8B, HK3, MYBBP1A, UNC5B, OR3A2, TPT1P8, AFM, ACTR5, HPGD, ROS1, IKZF1, HOXD9, PSME2, CABP5, TAS2R16, GALR3, MYO1C, GJA8, KLRC3, POLR3E, DNAJC12, LOC100130331, LIMK1, HLX,
PKP3, UBXN6, NR2F6, SEMA4C, BHLHE41, FGB, KIAA0087, GNAT3, LRTM1, PRO2012, TUBB1, KIAA1614, CXCR1, SNCB, CYLC2, RIOK3, CRYBG2, ZSWIM1, NME6, ENG, MARCHF3, ZNF460, KIR3DL3, GCNT4, IFT20,
RITA1, TTLL12, CDH6, CROCC, MED31, SMIM2, IL9, OR6A2, EPB41L5, RRH, RGS16, MFGE8, DHX34, EXOSC5, PRSS12, ARR3, PPP6R2, ZBED4, LOC729164, PCSK2, USP25, WDR55, TAF1C, LBX1, PSG9,
ASAP3, FOXD2, ITGAM, PMFBP1, PXN, GRAP2, GNB1L, RGS3, TMEM151B, ZSCAN32, INPPL1, GBX2, DLK2, LCOR, FOXN1, CA8, TMEM8B, EYA3, KCNAB3, EPPIN, ADGRG3, MED27, SLC10A1, HCFC1, C3orf36,
GRIP1, ADRB3, FLJ20712, ING4, MC2R, ACAD10, GAST, ADGRG1, ADAM22, OCLM, RHBDD3, ETHE1, CZIB, TUBG2, KIR2DL1, MEG3, PKD1L1-AS1, TMOD2, NDUFA7, TREH, TMEM51, GRIN2B, CAB39L, CDCP1, CDKL2,
APOL3, PIN4, GPR20, P3H1, IBA57, HTR3B, TNR, OR2H1, EIF3H, B4GALT7, CCDC30, GFER, SYK, IFNA17, TRMT9B, RORA, DENND4B, PDPN, SIGLEC7, IMPG2, FAM131B, GABRB2, S100A8, KLF15, TM2D1,
LTA, ANKRD34C, CARD14, SEMA4F, TAF9, PPFIBP2, ZNF701, BTRC, DNAH6, MYT1, SHARPIN, TNNI3K, UBE2W, ERN1, KRT9, KLRG1, PCGF1, SMYD5, KLHL1, SYT12, PCDHGA9, NYX, KRT16, THRB, RCE1,
CACTIN, NR6A1, RBMY2FP, FGF22, XKR8, ZNF287, KIFC3, IFNA10, MMP24, CACFD1, FGG, ORM1, SGSM3, SOX14, PHF20, KCNJ5, SPMAP2, SH2D3C, MRPL48, MAP2, BET1L, PLEKHF1, PAX1, PHACTR4, SPR,
SULT1A1, MAPKAPK5-AS1, MAP1S, PPAN, HCG4B, DKFZP434C153, FOXA1, NIPAL2, KRT38, PRPF3, ABHD18, RRP8, MASP1, ITGB3BP, S100G, KLHL35, LINC01587, CEP250, GRINA, USP29, DVL2, FGF21, GALT, ID2B, TRIT1,
SCUBE3, CHRNE, LTB4R2, RIPOR1, GPR68, SNAPC4, BCAM, CCDC134, EXD3, HRH2, MYCL, SLC6A5, SF3B4, APOL5, EDA, DAB1, CCDC33, TMED9, SLC9A7, LRRC36, TCF20, NPAS2, USP46, IFT56, HACL2

Down-regulated or lower (300):
MRM1, CASP8AP2, PLEC, XRCC4, SCAMP1, ZNF75D, ZNF587, ABCB11, PSME3, MED7, RPS20, MADCAM1, IL19, TLE1, ADIPOR2, TNIP1, PFAS, CYB5R4, LHCGR, DDX17, SLC12A4, PHLDB1, STRAP, CYRIB, RRN3,
RBCK1, RPL19, ATP6V1G2, HNRNPH1, MDM2, GAPDH, LINC00328, YIPF5, MRM2, PEX10, GTF2H1, CREBZF, SLC2A4, TUBGCP5, CSNK2A1, RNGTT, POPDC2, GABPB1-IT1, OSGIN2, HPS5, CLTC, SUZ12, PSAT1, IL33R, EIF3A,
SUN1, CDCA3, PAX8, TEX2, A1CF, ZNF318, TAFAZZIN, DCLRE1B, IPO4, GTSE1, JADE2, RBM12B, ARHGEF5, MTNAP1, ZBTB5, YES1, APBB1, TRRAP, SLC7A10, IL6, RAB3GAP1, SPTBN1, ZZEF1, HAUS3, ZKSCAN1,
PGK2, POLR2I, LECT2, STK25, GGT5, CRYGC, PBRM1, RPS16, DUX4L8, RGS9, ACYP1, MEX3D, SLC16A10, JMJD1C, EP400, USP24, FEM1B, NADK, CHD7, EIF4G2, USP47, PDPR, VSX1, NEMP1, ASAP2,
FTSJ1, ABI2, MTNR1B, MAP3K12, VCPIP1, SLC9A1, HNRNPUL2, MTMR9, ZCCHC4, RRN3P1, CCN1, GALR1, DDX52, TMF1, IRS4, TMEM50A, PPIA, PLOD2, KCND1, DMXL1, TEX10, KDM4B, TIMM8A, CD3G, ZFAND6,
COXFA4, RGS12, SOX30, CYP2R1, DYNLT3, TINF2, CLEC4M, CGRRF1, NRCAM, FAABTP, ATP5PF, MAD2L1, PCDHA5, GIT2, TCERG1, TMEM9B, NEU2, IFIT3, TMEM115, AMBRA1, GIPR, LAMA2, NR2C1, CLCN1, RPLP0,
ADAMTSL2, RAB11FIP3, NBN, WDCP, TKFC, NDST3, MRPS16, NR2C2, OSBPL9, HEXA, RPS29, GRIN2C, KIN, TTC3, AVIL, ERLIN2, PRKN, ATG2B, DTYMK, APC2, ARL3, TEDAR, SPACA1, ABHD10, FIRRM,
FBXW4, DCAF13, ITPRID2, ZBED5, NGDN, ADRM1, SCAND2P, SMYD2, IL15, LHFPL6, MTMR1, SPAG9, CDKN2B, BUB1, ICMT, TBC1D12, PDIA2, BTNL3, SLC26A4, MYL12A, TMOD3, VPS4B, DPF1, DIABLO, NKX2-8,
ACTR8, LIPE, SMAD6, CHTOP, CHEK1, AGFG1, FBP2, PPP1R3D, CCDC181, ZW10, B4GALT6, ADCY6, ATXN3, CFAP74, NUP62, SEPTIN2, SORBS1, POLR2L, NTN3, KCNK10, SAP30L, RAMP3, IREB2, PNLIP, RNF13,
HAUS5, DERA, ANKLE2, CPEB3, FUBP3, CLCNKB, RIF1, PARG, NUP160, TECPR2, UBE2I, LDHA, PABPC1, CDKN3, TAF7L, ZNRF4, RPS2, ZSCAN9, LSM14A, NUDT13, CFP, HIPK3, YY2, LAMB2, GAMT,
ANKRD26, NSD2, PPP2CB, HADH, AGER, MRPL44, SGSH, ACAT1, ACTMAP, H2BC15, PIM2, ZMYM4, POLR2J4, SNHG20, HGH1, PRDM12, HEPH, HEXIM1, STAU1, TRAPPC4, SREK1IP1, LOC100128640, OSGEP, GNAI3, BRCA2,
EVI5, CALU, SEC14L1, UPF2, TONSL, KIF18A, STUB1, SP110, C9orf40, CYTH3, SPART, INPP5E, KDM4D, FOXL1, H2BC11, ABCA7, TRAF3, MCPH1, VSTM4, CAPN10, C1D, ZBTB6, MAST4, CTDSP2, SHH
